Organism: Homo sapiens
Source: CM4AI KOLF21J CRISPRi Gene Perturbation Atlas, Harmonizome

Up-regulated genes (211):
GARIN1A, NPIPA3, SLC5A11, SLC39A6, CBLN3, PLEKHG7, FOSB, LRIT2, H3C14, EIF3D, PAGE2B, PLCXD3, TG, CABP5, SLC22A10, TICAM2, CDHR5, QRFP, C1orf146, YIPF7, S100P, KRT17, UMOD, DNAH8, XCL2,
FEM1B, LHFPL6, TAS1R1, LEP, KTI12, MBD2, NR1I3, FSD1L, OR10A2, OR2AG1, PRG2, TMEM255A, TRPM5, HERC3, GGTA1, MAGEA4, MDN1, TGM7, FGF7, PPP1CA, SCPPPQ1, SLC6A19, ENTPD1, DHX58, KCNC2,
POLR3GL, MAB21L3, ABCB9, GXYLT1, CWH43, MMP12, KLHL1, ERVV-2, OR6N1, TOR2A, SLC22A13, ROBO4, CNTF, OTUD6A, SDS, ECSCR, DRC5, ZACN, PRSS22, RAB44, SLC52A1, MEPE, TBCB, HTR1B, TIMP3,
SSBP4, GRIN1, TSPO2, MME, SLC30A2, NDST4, CYP2D6, B3GNT6, KNG1, FRMPD4, AQP10, TEK, CAPN9, KCNJ5, TNS4, IYD, NXPH3, CSTL1, SEC63, FAM81B, BST2, MT1M, METTL3, CIMIP2C, STX18,
GAS2L2, AGAP2, MAMDC4, UNC5CL, ITGAL, CEP89, ZIM2, LPO, CLEC4G, IMPG1, CXCR5, MZT2B, CT55, KCNA7, LAMP3, RARS2, UVSSA, TUSC1, CLEC1B, SIK3, ADTRP, GOLGA7B, CYP39A1, FAM216B, LYL1,
SERPINC1, CRIP1, NIM1K, TSPAN5, AOC1, OR52E5, KCNA2, UGT1A8, EPHA3, FAM25G, FASTKD5, SLC10A6, KCNN4, C8orf88, IL10RA, GNG13, FAM110D, MYEOV, ERBIN, TNNI2, MILR1, NCBP1, LGSN, OR10A6, HBA2,
PEX39, TUBAL3, ZNF648, DEFB108B, CLEC3A, BRDT, SNX2, CCNA1, NLK, KCNK7, TMEM119, DCAF13, ATP6V1C2, NANOS3, AMER3, CCDC154, APOBEC3H, ME1, COX7A1, ASIC3, RGSL1, SMOC1, TAS2R13, AGTPBP1, SESN2,
ZNF436, CLEC6A, HSPD1, HSF5, SMARCE1, CARNS1, ZC3H11B, TRPV6, KLHL6, CYP3A43, CD8B2, SUPT20HL1, ABCB11, ATG2A, C9orf152, MS4A5, LAMB3, OR14A2, C11orf91, IL19, CSNK2A2IP, MYF6, C20orf202, HSPB6, AMER2,
ZCCHC12, OLIG3, KAZALD1, GJE1, SFTA2, CIST1, GSG1L2, POF1B, PLA2G4E, SLC22A25, MOBP

Silenced gene: RBM5
